Organism: Homo sapiens
Source: Enrichr library LINCS L1000 Chem Pert
Set type: genes differentially expressed after treatment with a drug or compound
Resource: https://clue.io/

Up-regulated or higher (87):
- ADH5 (alcohol dehydrogenase 5 (class III), chi polypeptide)
- AKAP8L (A-kinase anchoring protein 8 like)
- ALDH3A1 (aldehyde dehydrogenase 3 family member A1)
- ALDOB (aldolase, fructose-bisphosphate B)
- AMZ2 (archaelysin family metallopeptidase 2)
- ANK1 (ankyrin 1)
- ANKRA2 (ankyrin repeat family A member 2)
- ANKRD12 (ankyrin repeat domain 12)
- APEH (acylaminoacyl-peptide hydrolase)
- APOE (apolipoprotein E)
- AQP1 (aquaporin 1 (Colton blood group))
- ARHGAP35 (Rho GTPase activating protein 35)
- ASCC1 (activating signal cointegrator 1 complex subunit 1)
- ATAD2 (ATPase family AAA domain containing 2)
- ATP13A1 (ATPase 13A1)
- ATP1A1 (ATPase Na+/K+ transporting subunit alpha 1)
- BICD2 (BICD cargo adaptor 2)
- BNC2 (basonuclin zinc finger protein 2)
- C5 (complement C5)
- CARMIL1 (capping protein regulator and myosin 1 linker 1)
- CASKIN2 (CASK interacting protein 2)
- CASP1 (caspase 1)
- CCDC25 (coiled-coil domain containing 25)
- CCKAR (cholecystokinin A receptor)
- CCL25 (C-C motif chemokine ligand 25)
- CCND2 (cyclin D2)
- CCR3 (C-C motif chemokine receptor 3)
- CD81 (CD81 molecule)
- CDHR1 (cadherin related family member 1)
- CEP97 (centrosomal protein 97)
- CLDN7 (claudin 7)
- CLN3 (CLN3 lysosomal/endosomal transmembrane protein, battenin)
- COL1A1 (collagen type I alpha 1 chain)
- CORO1A (coronin 1A)
- CRBN (cereblon)
- CTRB2 (chymotrypsinogen B2)
- CYP2W1 (cytochrome P450 family 2 subfamily W member 1)
- DCAF11 (DDB1 and CUL4 associated factor 11)
- DDX18 (DEAD-box helicase 18)
- DICER1 (dicer 1, ribonuclease III)
- DPY19L2P2 (DPY19L2 pseudogene 2)
- DTL (denticleless E3 ubiquitin protein ligase adapter)
- EDA (ectodysplasin A)
- ELAVL1 (ELAV like RNA binding protein 1)
- EMC7 (ER membrane protein complex subunit 7)
- EP300 (EP300 lysine acetyltransferase)
- ERLIN1 (ER lipid raft associated 1)
- ESR1 (estrogen receptor 1)
- FN1 (fibronectin 1)
- FOXC2 (forkhead box C2)
- HLTF (helicase like transcription factor)
- HNF4G (hepatocyte nuclear factor 4 gamma)
- HOMER2 (homer scaffold protein 2)
- HSP90B1 (heat shock protein 90 beta family member 1)
- IDUA (alpha-L-iduronidase)
- IGHM (immunoglobulin heavy constant mu)
- IL17RC (interleukin 17 receptor C)
- IL27RA (interleukin 27 receptor subunit alpha)
- KNOP1 (lysine rich nucleolar protein 1)
- LONP2 (lon peptidase 2, peroxisomal)
- LYRM1 (LYR motif containing 1)
- MPIG6B (megakaryocyte and platelet inhibitory receptor G6b)
- NFATC3 (nuclear factor of activated T cells 3)
- NOS3 (nitric oxide synthase 3)
- NOSIP (nitric oxide synthase interacting protein)
- NOTCH1 (notch receptor 1)
- NPR2 (natriuretic peptide receptor 2)
- NR2F6 (nuclear receptor subfamily 2 group F member 6)
- PHGDH (phosphoglycerate dehydrogenase)
- PHKB (phosphorylase kinase regulatory subunit beta)
- PKP3 (plakophilin 3)
- PLCE1 (phospholipase C epsilon 1)
- PNLIPRP2 (pancreatic lipase related protein 2 (gene/pseudogene))
- PPM1G (protein phosphatase, Mg2+/Mn2+ dependent 1G)
- PTK2B (protein tyrosine kinase 2 beta)
- RARB (retinoic acid receptor beta)
- RFC5 (replication factor C subunit 5)
- SLC14A2 (solute carrier family 14 member 2)
- SMC1A (structural maintenance of chromosomes 1A)
- SYNGR3 (synaptogyrin 3)
- TGM2 (transglutaminase 2)
- TMEM258 (transmembrane protein 258)
- TNFAIP8 (TNF alpha induced protein 8)
- UBAP2L (ubiquitin associated protein 2 like)
- VIPAS39 (VPS33B interacting protein, apical-basolateral polarity regulator, spe-39 homolog)
- VWA7 (von Willebrand factor A domain containing 7)
- WASHC3 (WASH complex subunit 3)

Down-regulated or lower (27):
- ABL1 (ABL proto-oncogene 1, non-receptor tyrosine kinase)
- ACOT7 (acyl-CoA thioesterase 7)
- API5 (apoptosis inhibitor 5)
- BLOC1S1 (biogenesis of lysosomal organelles complex 1 subunit 1)
- C2CD2 (C2 calcium dependent domain containing 2)
- CALM1 (calmodulin 1)
- CTSE (cathepsin E)
- CTTN (cortactin)
- DAXX (death domain associated protein)
- DEFB1 (defensin beta 1)
- EGFR (epidermal growth factor receptor)
- HAUS7 (HAUS augmin like complex subunit 7)
- HESX1 (HESX homeobox 1)
- HTR3A (5-hydroxytryptamine receptor 3A)
- IPO13 (importin 13)
- KIAA0319L (KIAA0319 like)
- MAPKAPK2 (MAPK activated protein kinase 2)
- METRN (meteorin, glial cell differentiation regulator)
- MTERF3 (mitochondrial transcription termination factor 3)
- NUS1P3 (NUS1 pseudogene 3)
- OPLAH (5-oxoprolinase, ATP-hydrolysing)
- OXCT1 (3-oxoacid CoA-transferase 1)
- PSME2 (proteasome activator subunit 2)
- PTPRA (protein tyrosine phosphatase receptor type A)
- RECK (reversion inducing cysteine rich protein with kazal motifs)
- SNTB2 (syntrophin beta 2)
- STAT5B (signal transducer and activator of transcription 5B)

Set: CPC012 PC3 6H-k784-3131-10.0
